Gene list: MRPL9
Organism: Homo sapiens
Source: Harmonizome dataset CM4AI KOLF21J CRISPRi Gene Perturbation Atlas
Set type: gene perturbation
Association: gene-gene perturbation associations by differential expression of gene A following perturbation of gene B
Measurement: gene expression by RNA-seq
mitochondrial ribosomal protein L9. This is a nuclear gene encoding a protein component of the 39S subunit of the mitochondrial ribosome. Alternative splicing results in multiple transcript variants. A pseudogene of this gene is found on chromosome 8. [provided by RefSeq, Jul 2014] (NCBI Entrez Gene Database, 65005)

Increased expression (256):
CHRND, SH2D7, SH2D6, CSH2, SKOR2, PAX8, PAX5, C6orf58, BATF, KMT2E, OLFM1, TM4SF20, SYNPO2L, PNMA5, COLEC10, LRRTM2, KLRK1, HEATR1, CELF3, NXPH3, ATG9B, ZNF467, PGBDF, CNTNAP4, RSPO1,
C19orf67, FABP12, CX3CR1, S100A2, ATOH7, VSX1, PTGS1, MYO1A, CLVS2, SPAG6, FXYD2, TTLL2, CD69, UMODL1, PBOV1, TRIM73, SLC39A5, RFPL3, ANKRD34A, NOTUM, PTGER1, ZNF556, HCST, FSCN2, NRGN,
GRHL2, TMEM276-ZFTRAF1, KLB, TRIM31, BDKRB2, RAB36, TSPAN8, SPATA25, TUBA4B, LRRN4CL, DYNAP, PRG4, USP2, GBP4, DERPC, SMIM32, FAM240A, WASL-DT, SPMIP8, SPAAR, SMIM35, MYMK, PEAK3, DNAAF6, GARIN6,
WNT9B, LRRC71, PYDC1, NARF, ACTL10, TBX22, TBX20, SYCP1, XPNPEP2, COL7A1, FAM90A26, GOLGA4, MSX2, CXCL14, CACNA1S, FAM131C, BARX2, S100B, CCR9, FAM186A, PRR18, ESR1, ZAN, C1orf162, SCRT2,
NAPSA, ASCL3, FAM222A, NAP1L5, C2CD4B, TBC1D26, VWA3B, GPER1, ROM1, FUT6, CHI3L2, TTC16, C20orf144, CHRM1, SLC5A5, ZBED6, ITGA10, PTCRA, TRIM29, TSPAN32, ENTPD8, KRT222, TNR, ZNF547, KAZALD1,
GOLGA6B, CSTA, SOWAHD, ADAM8, PCDHGB2, ADAM7, ALAS2, SPAG11A, F2RL2, TBPL2, KRT17, CGA, SIDT1, GDPD4, PRPH2, CHST5, NT5C1B, MMP10, TMPPE, NKPD1, PAX7, CLEC1A, LRRC25, GALNT15, RIN1,
CNGB1, HTR1B, TF, MAGEA12, SLX1B, HTR4, CEL, PADI6, ANKRD2, LY6G5C, DCLK2, ERICH5, SPNS1, PROM2, TUBB, KCMF1, GAL, NLGN3, SDK1, KPNA2, FAM76A, PURG, NAT9, RENBP, CLCN6,
LRIG3, PTGDR, STON1, ZNF624, MAP2, CNTLN, CCDC138, VEGFA, SLC15A5, TRPV5, ADAM21, UGP2, ADGRE5, SLC25A51, IL17C, NUDT11, MAP4K5, TVP23B, ADAMTS10, RPL30, CCDC171, CLK1, CNPPD1, FRMD8, PYGL,
TTC3, PLAAT5, PTPRR, HESX1, TUBB2B, CORO1B, RPS29, LAMB1, RPL7L1, RALBP1, COQ9, GATC, NT5M, RPS7, GLRX5, CTSC, ZNF207, ZNF649, LENG8, MLST8, TXK, RPL17, RAF1, NUBP1, CHM,
GCFC2, TMEM231, GTF3C5, PRDX6, MMP25, KDM7A, SAP30, RHOB, IQCH, SLC2A1, FSCN1, NECTIN3, ST6GAL2, GRID2, KRAS, DNAL4, CNOT9, TECPR1, SMIM8, FUT8, GNA12, RPL23A, OSBPL1A, C1orf35, NKTR,
CC2D2B, TMEM81, APOE, C1QBP, CRTAP, ADAM17

Decreased expression (151):
ZNF112, INAFM1, DPY19L2, TMEM229B, FAM47E, PCDHGA6, WNT2B, TXNRD1, ZNHIT2, C11orf98, CARD14, PGAP3, GARIN2, FOXA3, H2AC12, BAX, NLRC3, DNAJC28, GPR183, SLA, PCDHGB6, SPNS2, GUCY2D, PANO1, BBS5,
CD101, DNAH8, ANGPTL3, NOTO, SIX3, USH1G, ZNF534, ALDH8A1, SFXN3, TMPRSS11E, MAGIX, PNMA8B, KCNA7, SCNN1D, TRIM17, TMOD4, CFAP65, OTOF, BAHCC1, CCDC177, CFAP90, MEIS2, CCNA1, PLA2G5, TCP10L,
PKD2L2, RIPOR1, SYNGR2, ATN1, IL17RE, HCN3, SEMA3C, IFFO1, NPAS1, VTI1B, SLC35B2, ANKRD24, CINP, EMC3, PRRG4, CDK5R1, KCTD1, RAN, SLC38A10, SIPA1L3, HNRNPA1L2, NDUFA9, KITLG, GYPC, RYR3,
ING5, DENND3, CFAP57, SGO2, PROM1, WHR1, ATAD5, CDHR1, JPH2, PCYOX1, IKZF2, MAGI3, CDC40, CHRNB4, PSMB9, INPP1, SRSF3, MRPL9, KIF3A, MNT, PSMD8, BTBD10, UGGT1, SYNJ2BP, ZCCHC2,
MRPS26, ILDR2, IARS1, BACE2, RCC1L, CCNYL1, SFRP1, TRAM1L1, LRRC59, FNDC4, EGFL8, KLHL32, H4C3, ADGRF3, VWF, CYB561A3, L3MBTL4, SNRNP40, ARSJ, LYPD6, PMAIP1, RBBP7, CNOT1, NMT2, RNF34,
RNASEH1, RNF113A, HOMEZ, SAE1, DGKD, ACBD5, HYOU1, TOMM40, HMGB1, HAP1, DNASE1L1, HTR1D, PSMC3IP, TIMM10B, POLD3, SEM1, SBSPON, CNRIP1, H4C1, RNGTT, BRINP3, EPSTI1, IFIT1, EVA1A, NLRC4,
SUB1
